Organism: Homo sapiens
Source: Enrichr library LINCS L1000 Chem Pert
Set type: genes differentially expressed after treatment with a drug or compound
Resource: https://clue.io/

Up-regulated or higher (62):
GNAI2, PGAM1, ATN1, TBC1D1, PMAIP1, KLHL27, YWHAQ, GAPDH, HDAC6, FBXO5, NEMP1, AAGAB, EI24, ACSF2, INO80B, UBE3C, RGS9, CDK5R1, ETV2, WNT6, PLPBP, DKFZP434A062, FTSJ1, CCL2, CACNG4,
ALDH18A1, KLK8, CA4, EIF2B3, CLOCK, WASHC3, IGF2BP2, PLA2G2E, CEP72, IL13RA1, ABCF2, KAZN, BCL10, NR0B1, EGFR, CYBB, CACNG5, ACSL5, MAP2K2, IPPK, JPT2, ACO2, HNRNPA3, MKNK1, DGCR6L,
NR0B2, CCL18, HAVCR1, ALDH6A1, DTNA, RSU1, AK4, KDM4B, JUN, IPO9, COL4A3, BCKDK

Down-regulated or lower (105):
HSPH1, CALM1, SSTR3, SLC22A1, IKBKB, BAHD1, FKBP4, CENPS, CLSTN1, SERPINB3, ATRX, CREBL2, COG7, ABL1, H3C11, AGL, CORO1A, CALU, NRTN, PLXND1, CDK10, TNK2, TXN, CEP85, VCAN,
HEXIM1, CEP104, CD6, AQP1, CD7, CMPK1, CCDC40, HNRNPH2, SLC38A6, RAI14, RFPL2, SLC25A16, BLOC1S1, ASAP3, TJP1, LPCAT4, HCG4B, NRCAM, EDAR, BSPRY, HELZ, MROH9, GATA3, PLP1, AKT3,
IGHM, CD164, CCDC33, RPS6KA1, HESX1, SPPL2B, KYAT3, RUVBL1, SRPK3, PLS3, CPNE3, EPHA3, ANKRA2, PLXNA1, CAT, PTPRK, TRPM3, NUDT21, POLR3F, CCL17, ADGRB1, CMA1, FBXO11, FGF14, AKR1C1,
RAB11FIP2, SIKE1, ADH5, FAM131B, ASB4, PLXDC1, NRSN2, SLC35F6, MELK, ECEL1, ERC2, RAB27A, ADAP1, CASP10, FN1, TMEM267, PODXL, DIPK2B, NQO2, PPIL2, DNAH9, ASPN, CREBBP, APOBEC3A, PLXNB1,
ADAMTS7, OPLAH, ZNF586, ATP8B2, KCNJ5

Set: CPC006 SKM1 6H-ku-0063794-10.0
